Variants novel unknown structural strong, PMC7016747 (Table2)
Homo sapiens, Enrichr library Table Mining of CRISPR Studies

Study: PMC7016747
Set type: hits from tables of published CRISPR screens

Genes (13):
- BEST1 (bestrophin 1)
- ABCA4 (ATP binding cassette subfamily A member 4)
- PRPF31 (pre-mRNA processing factor 31)
- RDH5 (retinol dehydrogenase 5)
- MYO7A (myosin VIIA)
- USH2A (usherin)
- AIPL1 (AIP like 1 HSP90 co-chaperone)
- CNGA3 (cyclic nucleotide gated channel subunit alpha 3)
- PEX7 (peroxisomal biogenesis factor 7)
- PRPH2 (peripherin 2)
- BBS10 (Bardet-Biedl syndrome 10)
- AHI1 (Abelson helper integration site 1)
- CLRN1 (clarin 1)
